PAX3 KNOCKIN MOUSE GSE11400 CREEDSID GENE 625 UP
Mus musculus (genes given as human orthologs), ChEA3 benchmark signatures

Content: genes that go up after a single transcription factor is knocked out, knocked down or overexpressed (GEO study)

Genes (224):
MYL9, ENPP2, RPS29, DKK2, RPS27A, TAX1BP3, RPL13, NPM1, MAP1B, AHCY, BMP4, FRMD4A, TUG1, U2AF1, PENK, LMNB1, RPL21, RBBP4, LY6D, RPS18, GJB2, ACTB, ADAT2, ATP5F1B, KRT15,
PDCD10, KRT6A, ANXA1, SELENOW, FSTL1, RPL36A, PAICS, EIF3E, TCEAL9, EEF1A1, NONO, RPSA, TMEM26, TCF12, LMO4, IER3, NEK9, TKT, LSM8, MFF, TUBA1A, AIMP1, RPS15, TUBB2B, MARK3,
EID1, PAPPA2, FUS, NDUFA13, EPHA3, RPS21, AJUBA, FABP5, MARCKSL1, GAL, PRDX2, SELENOM, TFAP2B, RPL39, PSMA2, CSRP2, RAB14, DSP, RPS10, COP1, YBX1, CRIP1, KDELR2, AKR1A1, RASL11B,
CYB5A, TMSB10, POSTN, RBP1, RPS28, IVNS1ABP, RPL35A, STMN1, HMGB1, DDX3Y, JPT1, CCT6A, ACKR3, ARL6IP5, RPS8, CCN2, CLIC4, MYH9, PTHLH, TPM4, PTN, EEF1B2, WSB1, RPL17, GAP43,
CYC1, PDCD5, DUSP6, KPNA2, ADGRA2, RPL22, PCYOX1, RHEB, TMSB4X, TOMM6, PPIA, IGFBP2, ACTG1, DDIT4, JOSD1, DHX15, NDUFA2, ITGA6, RPS24, CGGBP1, RPL34, ZC3H15, PSMC4, BPIFA1, BASP1,
CAPN2, RPS4X, NREP, RPL22L1, KRT5, AKIRIN2, RNF145, PKP1, RNF187, ZFP36L1, MSX1, CRABP2, RPS11, EZH2, CDC50B, WNT11, SOSTDC1, RPS7, CAV1, RPL23A, EIF5A, WIF1, C1QTNF3, METTL9, PSMA5,
PDAP1, RPL31, PXDN, CDC42, TMEM14C, CDH11, SPARCL1, METTL14, NR2F1, EMP1, BIVM, PLCE1, H1-0, PAX3, ATP5MK, CALD1, RPL27A, CHMP4B, ANXA3, SERBP1, HMGA2, KRT14, EVI5, IRF6, COL26A1,
MALAT1, UBE2S, RPS20, TAGLN, CBFB, TWIST2, RPL32, GLTP, TSPAN13, CTBP1, PPP1R3B, KCTD15, RPL8, STMN2, APLNR, MPPED2, F13A1, RPS15A, JUND, CFL1, PABPC1, SPRY1, PRMT1, RPL36, RPS13,
RPS23, MKI67, NNAT, FNBP1L, CCND2, PITX2, PSMD6, HNRNPA0, MEX3C, SEMA3D, KCTD12, CHODL, PDCL3, PSMD8, PERP, DNM3OS, TPT1, RAB5C, EIF1, GULP1, CCNL1, KHDRBS1, SKP1, RPL28
